LJP006 A549 24H-HG-5-88-01-0.12
Homo sapiens, Enrichr library LINCS L1000 Chem Pert

Set type: genes differentially expressed after treatment with a drug or compound
Resource: https://clue.io/

Up-regulated or higher (34):
- ANXA4 (annexin A4)
- C1QA (complement C1q A chain)
- CCL4 (C-C motif chemokine ligand 4)
- CCL5 (C-C motif chemokine ligand 5)
- CD44 (CD44 molecule (IN blood group))
- CD58 (CD58 molecule)
- CDKN2A (cyclin dependent kinase inhibitor 2A)
- CP (ceruloplasmin)
- DCLK1 (doublecortin like kinase 1)
- EFEMP1 (EGF-like fibulin extracellular matrix protein 1)
- EPAS1 (endothelial PAS domain protein 1)
- FOS (Fos proto-oncogene, AP-1 transcription factor subunit)
- GATA2 (GATA binding protein 2)
- GZMA (granzyme A)
- HOPX (HOP homeobox)
- HPGD (15-hydroxyprostaglandin dehydrogenase)
- ID2 (inhibitor of DNA binding 2)
- IGHM (immunoglobulin heavy constant mu)
- IGLV2-23 (immunoglobulin lambda variable 2-23)
- ITGAM (integrin subunit alpha M)
- ITGB2 (integrin subunit beta 2)
- MAGEA3 (MAGE family member A3)
- MAGEA6 (MAGE family member A6)
- NEAT1 (nuclear paraspeckle assembly transcript 1)
- PDLIM5 (PDZ and LIM domain 5)
- PODXL (podocalyxin like)
- SLC6A8 (solute carrier family 6 member 8)
- SLC7A7 (solute carrier family 7 member 7)
- SST (somatostatin)
- TAX1BP3 (Tax1 binding protein 3)
- TBXA2R (thromboxane A2 receptor)
- TNFAIP2 (TNF alpha induced protein 2)
- TWF1 (twinfilin actin binding protein 1)
- VEGFA (vascular endothelial growth factor A)

Down-regulated or lower (24):
- ASCL1 (achaete-scute family bHLH transcription factor 1)
- CUX1 (cut like homeobox 1)
- DACH1 (dachshund family transcription factor 1)
- IFI27 (interferon alpha inducible protein 27)
- IGFBP5 (insulin like growth factor binding protein 5)
- LOXL1 (lysyl oxidase like 1)
- MAL (mal, T cell differentiation protein (MAL blood group))
- MAPK13 (mitogen-activated protein kinase 13)
- NEBL (nebulette)
- NR2F2 (nuclear receptor subfamily 2 group F member 2)
- PAN2 (poly(A) specific ribonuclease subunit PAN2)
- PIK3C2B (phosphatidylinositol-4-phosphate 3-kinase catalytic subunit type 2 beta)
- PLAT (plasminogen activator, tissue type)
- S100P (S100 calcium binding protein P)
- SERPINA1 (serpin family A member 1)
- SERPINF1 (serpin family F member 1)
- SPARC (secreted protein acidic and cysteine rich)
- SRPX (sushi repeat containing protein X-linked)
- ST7 (suppression of tumorigenicity 7)
- TCN1 (transcobalamin 1)
- TFF1 (trefoil factor 1)
- TFF3 (trefoil factor 3)
- TIAM1 (TIAM Rac1 associated GEF 1)
- ZBTB18 (zinc finger and BTB domain containing 18)
